# EHD4

Organism: Homo sapiens
Source: CM4AI KOLF21J CRISPRi Gene Perturbation Atlas, Harmonizome

Up-regulated genes (211):
ABCD2, ABHD1, ACOT1, ACOT12, ACVRL1, AGPAT1, ANGPTL7, ANKRD2, ARHGAP40, ATG9B, AURKB, AZU1, BAHCC1, BMP8B, BTC, BTNL8, C17orf114, C1QTNF9, C3orf62, C8orf48, CA5A, CACNA2D4, CAGE1, CALCA, CALCB,
CAPS, CARD16, CARMIL3, CCR4, CD180, CD226, CD38, CDH10, CDSN, CEP76, CES4A, CFAP157, CFAP73, CLDN5, CLEC12A, CLEC18A, CLUL1, CNNM1, COX8C, CRB1, CREB3L3, CSNK2A3, CTXN3, CYGB, DEFB131B,
DGAT1, DGKA, DHX33, DNMT3L, DRD3, DUSP26, EFNA1, ERFL, ERN2, EXOC3L1, EXTL1, FABP4, FAM181B, FAM209A, FAM240C, FAM90A1, FGF7, FOXN4, FPR1, FUT1, GADL1, GAL3ST2, GALNT5, GCLC, GCOM1,
GFPT1, GHRL, GLIPR1L2, GLRB, GOLGA8H, GRAP2, GRN, HAL, HCK, HEPHL1, HMX2, HMX3, HNMT, HSD3B7, HSP90AA1, IFIT2, IGFL4, IHO1, IL10RA, IL12B, INPP5D, INSM1, IQSEC3, ITGBL1, KCTD20,
KCTD4, KLLN, KLRF1, LGALS14, LGALS9, LINGO3, LOC122539214, LOXL1, LRR1, LRRC26, LRRC36, MAMLD1, METTL1, MFAP1, MFAP2, MFSD6L, MIB2, MLC1, MUSTN1, MYBPC3, MYH6, MYO1A, MYORG, N4BP2L2, NBPF8,
NDP, NELFA, NEUROD1, NPFF, NPIPB15, NR5A1, NXF3, NXPH1, OPRL1, OR2A5, OR4N2, OR56B1, P2RY8, PATL2, PCDHB9, PDE6C, PDIA2, PGM5, PIK3C2G, PPFIBP2, PPP1R35, PRAM1, PRB3, PROZ, PRTN3,
PSMD11, PTGDR2, PTTG2, R3HDML, RAPSN, RBM24, RBP3, RGS20, RHNO1, RHOJ, RIIAD1, RMDN2, RNF181, RPS5, RPS8, RRH, RTBDN, S100A10, SCAMP4, SCN10A, SCPPPQ1, SLC11A1, SLC15A5, SLC16A11, SLC2A7,
SLC35G5, SLC68A1, SLC6A17, SMIM38, SPACA9, SPHKAP, STKLD1, SURF4, SYT15, TBC1D28, TBC1D2B, TBC1D3B, TDRD6, THSD1, TMEM187, TMEM38A, TMEM40, TMEM61, TMPRSS5, TNFRSF1B, TNN, TSEN34, TUBA3E, TUBB8, VCX3B,
VSTM4, VWA7, VXN, WDR31, WSCD2, XKR3, YJEFN3, ZBED6, ZNF467, ZNF541, ZNF835
